Organism: Homo sapiens
Source: Harmonizome dataset LINCS L1000 CMAP Signatures of Differentially Expressed Genes for Small Molecules
Set type: small molecule perturbation
Association: gene-small molecule associations by differential expression of gene following small molecule perturbation
Measurement: gene expression by L1000 assay

Increased expression (155):
PRKCI, TPSAB1, IFI6, TTC3, IL1R1, TPSB2, ADIPOQ, NR4A2, TCF4, GNAI1, IFI27, ISYNA1, ATF3, ADD3, GPM6A, ADH1B, CCN2, ASPN, JAM2, CFI, RAMP1, LRRC15, COL5A2, GUCY1B1, GAA,
F13A1, SEMA5A, STC2, CEP70, BAALC, CDH3, MXI1, SH3BP5, A2M, PLPPR4, COL11A1, SERPINA5, DDR2, LGALS3, CKB, THBS4, ECM1, FHL1, ABCA1, EIF5A, RNASET2, ECM2, CTSK, COLEC12, SFRP4,
CXCL8, ANGPTL2, P4HA1, IGFBP5, PTN, CD4, ALDH5A1, TWIST1, ZNF331, LTBP1, AP3S1, DEFB1, DKK3, PDGFRA, SULF1, APOE, CCR1, LRRC17, HMOX1, CD9, SDC2, CAV1, PTGS1, EGFL6, PLAU,
VNN1, ACKR3, ATP2B1, FCGR2B, RETREG1, AQP9, MAN2B2, MAGEA3, SLC39A6, HLA-DQA1, MXRA5, TIMP3, DSP, QPRT, CILP, ATP6AP1, DIRAS3, SEMA3C, RHOQ, 1060P11.3, ERBB4, RBP4, IGFBP3, ISG15, CPE,
MXRA7, HGF, CD34, NTM, SPARCL1, PLPP3, CADM1, PROS1, GPX3, TSPAN7, VTCN1, COL6A1, BHLHE40, IGFBP7, PTPRC, ITGAV, EMP1, FRY, H1-2, SERPINF1, REEP5, GSTM3, THBS2, G0S2, GPNMB,
SSR4, STC1, CTTN, IFITM1, EML1, PCK1, P4HTM, ME1, PLIN1, IFIT1, NCF2, FABP4, TMEM45A, INHBA, ETV1, PRKAR2B, ALDOC, GLT8D2, EPAS1, CYBA, XIST, EGR1, SPINT1, CYP1A1, GSN,
VWA5A, TM7SF2, ATXN1, PLVAP, TNIP1

Decreased expression (100):
ADGRG2, AKAP1, AKR1B10, ATG3, ATP1A1, ATP1B1, ATP6V1B2, AURKA, AUTS2, BAZ1A, BUB3, CACYBP, CASP7, CCNA2, CCT3, CCT6A, CDC20, CDC25A, CDC25B, CDK1, CEACAM1, CEACAM5, CENPA, CKS2, CLTA,
CSE1L, CX3CR1, DDIT4, DDX39A, DNAJA1, DNAJB1, EIF2S1, EIF4E, EMG1, FBL, GABRE, GCH1, H2AZ1, HNRNPA1, HOXA5, HPGD, HSPA8, HSPH1, ISG20L2, JMJD6, KIF20A, KRT15, KRT23, LBR, LSM6,
MARCKS, MCM3, MCM4, MELK, MKI67, MKNK2, MUC5B, NET1, NOP16, NOP56, NPY1R, NUP62, OPN3, PCNA, PLAC8, PLK1, PMP22, PNP, POLE2, PPP2R2A, PTBP1, RAE1, RBM14, RNPS1, RRM2,
SERPINB5, SLIRP, SMC4, SNAP25, SORBS2, SPINK1, SRSF3, SUPT16H, SUV39H1, TBL1X, TCERG1, TCN1, TGFBR2, TIMM9, TMPO, TRAPPC3, TUBB4B, TXLNA, TYMS, UBE2C, UBE2I, UBE2S, USP22, WEE1, ZDHHC6

Gene set: BRD-K19220233_JNK-9L_MCF10A_24_h_10_um
